# methylprednisolone 6741 rat GSE490 sample 3660

Organism: Rattus norvegicus
Source: Enrichr library Drug Perturbations from GEO
Set type: genes differentially expressed after treatment with a drug or compound
Resource: http://www.ncbi.nlm.nih.gov/geo/

Up-regulated or higher (278):
Lyve1, Hspb2, RT1-CE16, Dynlrb1, Gas7, Uqcrfs1, Ndufs6, Spry1, Actn2, Rpl9, Rps29, Nek7, Igf2, Cyp4f6, Scn1b, Glul, Pxn, Kti12, Jtb, Pmp22, Ppp1cb, Slc6a8, Hsp90b1, Neb, Ndufb2,
Lamc1, Rplp2, Tsc22d1, Rpl23, Cox8b, Sod3, Unc5b, Cnbp, Eif4ebp1, Muc17, Atp1a2, Myl1, Cox5a, Ndufs5, Ptgir, Pkm, Jph2, Tef, Igfbp6, Nr4a1, B4galt6, Tulp1, Ucp3, Gmpr, Ndufs7,
Tle5, Ndufa8, Tpi1, Sdc4, Ndufv2, mt-Co2, Cebpb, Gyg1, Madcam1, Map2k2, Mc3r, LOC100364212, Sod2, Cst3, Pcbp4, Atp5po, Rpl36, Paics, Pygm, RT1-Da, Calm3, Klc1, Abcc9, Cdc42ep3, Mgst2,
Taf6, Vegfb, Cox5b, Atp5f1b, Mt1a, Padi2, Sod1, Mpc1, Eef2k, Me1, Olr1469, Ywhae, Ampd1, Tnnc2, Trim63, Tma7, Ndufb4, mt-Nd4, Sqstm1, Nfib, Dlat, Zfp36, Acadm, RT1-T24-4, Sgk1,
Flot1, Dnaja4, Rpl15, Cycs, RT1-Cl, Atp5f1e, Ndufv3, Gnas, Phka1, Arl4a, Oaz1, Gas6, Pdk4, Kcnc4, Myh1, Prkag1, Tmsb4x, Psme1, OLR1696, Acta2, Sprr1a, Ppp3ca, Vegfa, Aldh1a7, Ndufa5,
Csnk1d, Jup, Rara, Ptp4a2, Ralgds, Nfkbia, Pvalb, Ccng1, Hbe2, LOC100361879, Ubb, Dlst, Rgcc, Psmb2, Or13p4, Cd36, Mybpc2, H19, Cbfb, Slc25a4, Rhob, Napa, Adm, Hpca, Ybx3,
Pgam2, Atp5mc1, Fabp4, Apex1, Rpl30, Myh4, Ak1, Asb2, Pdha1, Ybx1, Igfbp5, Cav1, Rxrg, Mybpc1, Mdh2, Prkcg, Vamp2, Sparcl1, Slc25a11, Cox7a2, Ctbp1, Cavin3, Slc16a3, Selenop, Cacna1s,
Cox7b, Pabpc4, Mef2d, Adgrl1, mt-Co3, Fcgrt, Nphp1, Mtarc2, Pdyn, Rps27l, Mylk2, Chrng, Myl9, Cstb, Col3a1, Csde1, Mgp, Cat, Cd1d1, Cdc37, Rps14, Clta, Snrnp70, Fabp6, Ndufb9,
Hras, Psme2, Cbx1, Ahcy, Sult1a1, Gng11, Cebpd, Ldha, Sfrp4, Ndufs1, Anxa2, Pcolce, Aldh1a1, Col15a1, mt-Nd2, Rpl17, Gpd1, Mstn, Kcna5, Klf9, Errfi1, Gsk3a, Cxcr1, Prkaca, Pdp1,
Adrb2, Rpl11, Cox6a2, Metap2, Gpx4, Ngfr, Rps3, Pitpna, Vdac1, EF1, Zfp106, Psmb4, Acsl6, Slc37a4, Atp2a1, Colq, Mapkapk3, Pfkm, Mapk14, Aoc3, Alpl, Prkaa2, Selenow, Slc41a3, Blvra,
Mdh1, Akr1a1, Arc, Txnip, Ppp2r5a, Rbbp7, Gamt, Rps5, Ppm1a, Atp5pd, Ptov1, Rpl31, App, mt-Atp6, Atp1b2, Fth1, Phkg1, Gapdh, Ckmt2, Cpsf4, mt-Nd1, RT1-CE12, Ndufb8, Ndufb6, Ackr3,
Ppp1cc, Rps24l7, Kat5

Down-regulated or lower (321):
Btg2, Tnni2, Naa15, Gng5, Ddit3, Txnl1, Eno1, Hbb-b1, Rbm39, Aldoa, Atp5pb, Rpl18a, Anxa6, Rps19, Txnrd1, Atf3, Myl4, Hmgb1-ps33, Myl12a, Tp53, P4ha1, Scarb1, Bacc1, Cox4i1, Tpm2,
Klhl41, Slc16a1, Ptpn3, Tuba1b, Txn2, Cd74, Rpl28, Rpl6, G0s2, Mfge8, Acaa2, Cluh, LOC687048, Gdi2, Scd, Pdlim3, Nr1d2, Bhlhe41, Rab7a, Stat5b, LOC100363434, Egr1, Tnni1, Tomm20, Ldb3,
Rps21, Vcp, Rpl41, Myl2, Ndufa3, Eef1a2, Chrna1, Lum, Cox6b1, Tcta, Hspa8, Cltc, Rpl39, Actg1, Rps9, Nedd4, Ckm, Lgals1, Atp6v1f, Sparc, Rpl19l4, Psmd13, Myf6, Ctsl, Atp5pf,
Eef1a1, LOC100362049, Plpp1, Coxfa4, Myl11, Nucb1, Rpl22, Tspan3, Btg1, Capza2, Kars1, F2r, Rpl23a-ps20, Rps6, Dnajb9, Psmc2, Echs1, Naca, Cpt2, Ppp2r1a, Cd24, Dact2, Ndufc1, Cxcl14, Ndufb3,
Bhlhe40, Ppp6c, Rpl26, Csrp3, Tcap, Anxa4, Klf10, Tuba1c, Zfp36l1, Uaca, Lyz2, Psmc5, Mgst3, Gabarap, Cct3, Fabp3, Rps8, Aco1, Ppia, Tmsb10, Hspd1, Rps10, Crp, Slc25a3, Fos,
Idh2, Nrarp, Elob, Timm23, P2ry2, Ctsb, Tprg1l, Atp5f1d, Ahnak, Gpc1, Nsfl1c, Eef1g, Rpl27, Hmbs, Rpl13a, Rab11fip3, Ndrg2, Actc1, Rpl35, Nme2, Rpl3l, Nmt1, Rps17, Rpl12l2, Nexn,
C4b, Psmd11, Cd151, S100a4, Tfrc, Ubc, Rpl37, Eif2s3, Atp5f1a, Hspb6, Mrpl11, Got1, Myh6, Nudt4, Tnnt3, Alas1, Rpl24, Cpt1b, Sdhaf2, Neu2, Psmd2, Atp9b, Hspa1a, Myog, Myadm,
Nnt, Flnc, Pnrc2, H3f3b, Myh8, Hspb1, Bnip3l, Uba52, Cacna2d1, Atp5f1c, Rpl8, Rpl19, Trim8, Sdha, Acta1, Efna1, C1s, Rpl18, Runx1, Ptma, Furin, Anapc5, Acsl1, Tpt1, Eif4a2,
Tuba4a, Chordc1, Morf4l2, Id3, Arf6, Rpsa, Ndufc2, Rpl10, RT1-CE15, Hadhb, Cd63, Casq1, Dynll1, Rpl14, Ubqln1, Myh7, Gaa, Fxyd1, Eloc, Dbp, Rack1, Thbs4, Rpl12, Ctsd, Orai1,
Hsd11b1, Use1, Edf1, Sirt2, Col1a2, LOC499355, Timm17a, Lamtor1, Dcn, Snrpb, Aprt, Rnf130, Mmp14, Acadl, Id1, Arf1, Fmod, Trim54, Cox6a1, Smpx, Ap2m1, Higd2a, Hibadh, Tpm1, Gpx1,
Crip2, Rhoc, Psmc1, Myh2, Apoe, Postn, Des, Ywhaz, Myod1, Micos13, Itgb1, Irf1, Cs, Tuba1a, Nr1d1, Tomm6, Slc29a1, Tmem59, Col1a1, Atp6ap1, Matr3, Stmp1, Eif4e2, Cryab, Ldhb,
Actb, Myh3, Atp1b1, Nckap1, Prkar1a, Prmt1, Ptp4a1, Map3k12, Becn1, Zfand6, Rps15a, ZH16, H1f0, Hes1, Cited2, Ywhah, LOC100361259, Egfl7, Foxs1, mt-Nd5, Psmc4, Rpl5, Dnaja1, Klk1, Tnfrsf21,
Psme4, Gpx3, Jun, Ankrd1, Cyc1, Ftl1, Acadvl, Aph1a, Nol3, Bckdha, Cap2, Tcp11l2, Rps3a, Psmc3, Snn, Myl6b, Atp2a2, RGD1562409, Hspa1b, Rpl17-ps1, Cd36l1

Study: GSE490
